CPC002 HCC515 6H-bcl-2 inhibitor-10.0
Homo sapiens, Enrichr library LINCS L1000 Chem Pert

Set type: genes differentially expressed after treatment with a drug or compound
Resource: https://clue.io/

Up-regulated or higher (78):
ABCA1 ADA ADCYAP1 AKAP13 ALDOB AMT AMZ2 ANKRD12 ATF7IP2 ATP2B2 AURKB BNC2 CALM1 CAPRIN1 CCL25 CD81 CDHR1 CDK10 CEP97 CFH CLCC1 CLN3 CLOCK CRK DICER1
DTL DTNA ECEL1 ELAC2 EP300 ERGIC3 ERLIN1 G6PC2 GABPB1-IT1 GMPPA GNG5 HAVCR1 HSP90B1 HSPH1 IGHM IL25 INVS KANSL1L KCNMA1 KCNQ1 KIAA0319 LMO4 LOXL1 LYRM1 MAP4K5
MELK MTERF4 NR4A1 PI3 PLSCR4 PNOC POLD4 PRY PTK2B RNF34 SASH3 SFN SH3BP5 SLC30A10 SYNGR3 THG1L TMEM258 TRPM3 ULK2 VAMP2 WWC2 WWOX ZNF329 ZSCAN5A ZSWIM1
ZWILCH ZWINT ZXDB

Down-regulated or lower (75):
ADAMTS7, ADCK2, ADH5, ALDH3B1, AMDHD2, APOC4, APRT, ARMC6, ASGR2, ASH1L, ATF4, ATP2B1, ATXN1, AURKA, B9D2, BHLHE40, BICD2, BLNK, BLOC1S1, BRCA2, CACNB1, CAD, CADM4, CAND1, CAND2,
CASP10, CCHCR1, COL10A1, COLGALT2, COPZ1, CORT, DEFB1, DGCR6L, DLEC1, DLGAP1, DOCK9, DPF2, DPT, DTX2, EPRS1, FGA, FHL2, FXYD6, GM2A, GRN, GZMK, HESX1, IL16, KCNK5, KDSR,
KLK13, LAMB4, LARP1, LRBA, MFNG, MMP2, NOP14-AS1, NPRL3, OPRM1, OTUB1, PPP2R5D, PRKACA, RAB27A, RADX, RPL23AP7, RREB1, SLC26A1, TIPARP, TLCD3A, TMT1A, XBP1, ZNF821, ZPBP, ZSCAN12, ZYX
